# GSE71972 11 V 6 HISTAMINE HUMAN

Organism: Homo sapiens
Source: Enrichr library RummaGEO DrugPerturbations 2025
Set type: genes differentially expressed after treatment with a drug or compound
Resource: https://rummageo.com/

Down-regulated or lower (30):
- TCIM (transcriptional and immune response regulator)
- FOSL2 (FOS like 2, AP-1 transcription factor subunit)
- ADRB2 (adrenoceptor beta 2)
- MYC (MYC proto-oncogene, bHLH transcription factor)
- ACTG1 (actin gamma 1)
- RNF122 (ring finger protein 122)
- LOC102724428 (salt inducible kinase 1B (putative))
- SDC4 (syndecan 4)
- APOLD1 (apolipoprotein L domain containing 1)
- SLC2A3 (solute carrier family 2 member 3)
- C2CD4B (C2 calcium dependent domain containing 4B)
- SNAI1 (snail family transcriptional repressor 1)
- PPP3CA (protein phosphatase 3 catalytic subunit alpha)
- LDLR (low density lipoprotein receptor)
- NR4A2 (nuclear receptor subfamily 4 group A member 2)
- STX11 (syntaxin 11)
- EGR2 (early growth response 2)
- C10orf62 (chromosome 10 open reading frame 62)
- LCP2 (lymphocyte cytosolic protein 2)
- EGR1 (early growth response 1)
- ADAMTS1 (ADAM metallopeptidase with thrombospondin type 1 motif 1)
- CNN2 (calponin 2)
- SOX18 (SRY-box transcription factor 18)
- CDPF1 (cysteine rich DPF motif domain containing 1)
- IER2 (immediate early response 2)
- CX3CL1 (C-X3-C motif chemokine ligand 1)
- NES (nestin)
- ZNF548 (zinc finger protein 548)
- MPZL2 (myelin protein zero like 2)
- SLC19A2 (solute carrier family 19 member 2)

Study: GSE71972
